Gene set: Striatum RNA M20 Module (Royalblue) PMID26900923
Species: Homo sapiens
Database: Enrichr library HDSigDB Human 2021
Study: PMID:26900923
Set type: gene signatures collected for Huntington's disease research
Resource: https://www.hdinhd.org/

Genes (773):
PCDHB6, SLC75A1, CDH15, ATAT1, CHM, KRT20, SND1, NAV1, RGSL1, ACTR5, MIR100HG, SKA3, ZNF317, KHNYN, MTFMT, IDS, RCOR3, MAN1B1, NFATC2IP, TGFB1I1, FGFR4, RDH12, GRK2, SMIM10L2A, HAS1,
OPRL1, FLOT1, MAGEE2, MBLAC2, CHIT1, MORF4L2, SKAP1, HSDL2, KIAA1328, CASP3, SGO2, PTPRH, CNTN6, CDC20, CA13, CXXC4, BAG2, STXBP2, STIMATE, NPY5R, LMLN, MATN2, SCFD1, ZWINT, CORO1C,
CCHCR1, SLC18B1, CBX8, MYADM, PRRC1, ZNF383, SRPRB, BPNT1, ALG9, CCDC138, TRPC7, SMIM24, HAUS7, CAPN12, GNG4, MORC4, GNAI1, SNUPN, SAMD14, SMOC1, DCTN4, PABPC5, STARD5, POLR2A, ATP9B,
GALNS, PRPF40A, CHP2, LRRIQ1, FBXO21, ERGIC2, LRIG2, TELO2, NSUN7, TMEM62, FKBP7, AP1S3, DACT1, ETFBKMT, CTTN, FTO, RECQL4, ZNF558, WDR81, NUDT1, OSCP1, SLC27A2, TWF1, BRCA1, SERPINI1,
ELP2, WASHC5, RNPS1, B3GAT2, PEX10, ATP4A, CNIH3, NPY1R, TCTN2, GPRIN1, FAM3A, COL6A2, SLC17A5, OCEL1, EIF4A2, KCNH6, RNF41, KIF11, C1QTNF6, CENPT, TNFRSF13C, STRADB, NPHP1, GPR85, WDR31,
CAGE1, ZNF521, DRC3, TSHR, TRIM17, RGS13, SUSD1, ANXA7, MRAP2, NOP14, PTBP2, ECT2, FIGNL1, SLC26A6, PSAP, BPHL, EPM2A, FKBP15, FANK1, SLC35F5, CCDC71L, LRP2BP, TRNAU1AP, CACFD1, ZNF841,
ATP10D, ECE2, TMTC4, AIFM2, DHTKD1, STIL, ABCD1, ITGAV, COL11A1, SHLD2, SNX29P2, P2RX4, ERCC3, EXOC7, LRRN3, B4GALT7, MAGEE1, DCK, WDR19, WDPCP, TWSG1, TMEM154, PRKAR1B, GALK2, CC2D1A,
RELB, TMEM87B, TP53I11, EXOC2, RAB21, PSMC3IP, KCNG1, GREB1L, H2AC8, MKNK1, WDR27, PCDHB7, SNX29, GRK4, KCNQ4, ZNF711, RHOF, TBCCD1, SMYD4, ABCB10, TMEM59L, MARCHF7, OLFM2, B3GALNT1, KLHL1,
WDSUB1, FADS3, WSB1, GSTM4, RRM2B, WIZ, HTR2C, POMT1, SUSD4, PPM1G, LRRC57, ANAPC5, ADAM9, GLRA2, AGK, MEX3A, TMC3, APAF1, LASP1, TLCD5, HTRA2, TMEM170A, ERAP1, CCDC177, QSOX2,
PLPP2, NXPH4, MIS18BP1, MARCKSL1, MRO, RLN2, CTXN2, RGP1, MRI1, MYT1, CDC50B, GPR45, SOBP, THBS1, GNB4, USP22, MEIS1, SACK1B, STXBP6, KIF9, FLOT2, KLF8, ZCCHC12, SHISA5, TRAF4,
INCENP, PCDHB4, RNF170, HCN3, MSRB3, KLHL14, GULP1, SH3BP5, HK1, MIR22HG, ZNF334, PITRM1, KLHL23, SLC6A15, SUV39H1, ZNF488, SERPINA3, SPIN4, RIOK1, CEP78, CSNK1D, TIA1, SHMT2, MAGED1, TRUB2,
DENND1A, DHDDS, QRSL1, TPX2, SHCBP1, TSIX, HSPA2, GGCX, ZNF251, TRIP4, SMPD1, LHFPL5, ZNF316, FBXL17, DIDO1, FAM241B, GNS, SYDE2, SLC26A2, PFKFB4, EXD1, GPKOW, CLCN7, PCDHA2, EMX2OS,
RNF217, GPR22, TCEAL9, UBA1, PRUNE1, FANCG, PFKL, MSTO1, VWCE, PCDH10, RBM43, PCDHA10, ZNF483, HSPA13, MSH3, SRSF11, CRACR2A, KLF14, RPS6KA6, SLC30A10, KDM6B, POU4F1, RLN1, ZWILCH, TNIP3,
ATP11B, SPAG6, CDKL1, TMX4, AHRR, MMS22L, CBX4, HOXC6, CETN2, ZNF557, ADAMTS6, SEMA6C, NOM1, HDAC6, CAPRIN2, CDH18, ASF1B, ELP4, SLC66A3, KLHL12, CHTF18, OCA2, WDR72, FSTL5, ZC3HC1,
TIGD5, RABEPK, STOML1, ACP2, INTU, SEC23B, CHDH, CWF19L1, KCNU1, TMEM150A, AATF, ASPDH, WDR24, NUDT6, TRAPPC14, POLR3K, ATR, EID2B, DSP, E2F2, IGBP1C, LETM2, DUSP23, PDK1, TTLL9,
FKBP14, CCDC87, ELAVL3, ARMCX5-GPRASP2, RNF2, BASP1, RMC1, POLR3B, MLIP, ASB18, IFT52, PCDH20, BMI1, DGAT1, SPINT2, KIFC1, HYAL2, ENKUR, UGDH, H2AC4, CNNM3, DGCR2, NUP93, SUMF2, MGARP,
SLC45A3, RSRP1, ACOT4, PLK4, AIG1, NOVA1, LRSAM1, GTSE1, ZNF518B, STUM, NCKAP5, OXTR, CMIP, SAV1, ARRDC1, PALM3, CPT1C, TSPAN6, SLC16A3, FLRT2, ANKRA2, PPIP5K2, CDC45, STK38, ELAC1,
RANBP17, HOXC4, NCAPH, SOX11, ALOXE3, SEC61A2, CYP7B1, TUBGCP2, COMMD7, SCML2, PPOX, LAMC2, ZKSCAN1, ABCB4, SNX10, PTPN21, IPO9, EXOSC2, DSG2, CTPS1, COMMD3-BMI1, POU6F2, FIBIN, TMEM237, NIF3L1,
EYA1, FAABTP, INTS2, DIS3L, PTGS1, FIRRE, LPP, FAHD2A, ATP6AP1L, ZNF322, RNF38, BTLA, ARMCX6, PTPRO, VSTM2A, ITGA2B, DCBLD1, JPT2, SYN1, CDIP1, ZNF7, HES6, AP4E1, TMSB15A, RNASEL,
NUP133, LUC7L3, CDCA7L, IKBKG, DZIP1, SPMAP2L, TTLL1, LCTL, EFCAB6, BRIP1, MOB1B, IL27RA, HNRNPH2, LCA5, CFAP410, HNF1B, IGBP1, ELOA, MFSD11, STN1, TOP3A, SHISA3, SMIM10, RAB2B, PNMA2,
KRT12, SMC4, TPBG, SSPOP, ZNF282, TEDDM2P, SGCB, KRT1, PLEKHH2, ZNF418, SLC25A38, TMEM9, MNT, CDKN2A, ERI2, ANKRD45, RAD18, RFX6, DCX, LTBP4, IL17B, COG7, MBTPS2, COQ3, EMC1,
PCDHB16, PRIM2, CENPE, ARL5C, B4GALT6, ZNF512, SSR1, ZNF764, PCK2, UROS, ZCCHC3, DERA, USP49, LRRC55, BLCAP, KIF7, HOOK2, ASL, UCKL1, RACGAP1, SMG6, POGLUT2, ZNF8, SLC22A15, ONECUT2,
SPDYA, GARNL3, DCAF12L2, SMUG1, ACY3, PNPLA3, DMGDH, GLYR1, MINDY4, DDX52, B4GALNT4, CLCN4, RBM11, NUDCD3, BRINP3, TAOK3, ECHDC2, EDA2R, CTC1, BNIP2, TEDC1, SKAP2, UBE2Z, SRSF12, STK3,
CACNA1F, SLC4A10, SRGAP2, XRCC5, GUF1, TATDN3, GPR149, SLC38A6, SEC22A, PCARE, LURAP1, ZC3HAV1L, VILL, PABPN1, BEAN1, OSBPL10, CNRIP1, SMIM10L2B, SLC22A5, LRFN2, RECQL, DHX37, SFMBT2, WT1, CCDC148,
NELL2, RCC1L, RMP64, KIF20A, SMIM10L1, FLT3LG, XPO5, SCN9A, GABRA3, COL5A3, DUS2, METTL27, RUSF1, VPS35L, ZFTA, SENP1, TCTN3, DPYSL4, GRID2, WWP2, SUN1, ZNF202, TNNT2, NAGK, SLC44A4,
IL17RB, ZGRF1, RUNX2, PCYT1B, FOXP4, CDKL2, CDC16, DOCK7, RAD51AP1, REST, PHF20, RAB22A, TMEM43, SS18L1, CFAP206, RPP40, B3GAT1, SCNN1A, HAUS4, MIX23, CREBZF, ARHGEF25, MACROH2A2, HM13, CD200,
ISLR2, MED12, GPRASP2, PCDHB14, MED30, HIP1R, CUL7, GPI, TIMP2, ASXL1, BRD9, LTK, AQP11, PIK3R3, RALYL, PAFAH1B3, AFMID, VGLL2, ZNF878, TBL3, ZFP90, SPC24, CNMD, VPS37D, TAF15,
UBE2T, KLHL22, POLA2, FYCO1, PSME2, MNS1, ZBTB32, ONECUT1, SYNE2, ZCCHC18, NFXL1, RTN4IP1, CAMSAP3, L3MBTL2, FBXL2, POFUT1, PSME1, ZNF687, BIVM, CTF1, UST, LIN28B, MGAT4C, POGLUT3, FAM219B,
GPR21, RPRM, DDX17, KLHL27, PTPDC1, TCFL5, ZNF267, ZNF780A, BTG1, LMBR1, SNX4, TAPBPL, FYB2, CDCA2, SLC7A6, SLC25A24, MTX3, SRSF6, ASH2L, SLC67A1, TAF4B, DSG1, CDKL3, FAHD2B, GTPBP8,
ANAPC7, SH3BGRL, GPD1L, RPA1, DLEU7, CNTD1, HDAC1, EVC2, SPATA1, LRFN1, TNIK, CDC23, PCDHB5, CEP131, STK33, LORICRIN, TMUB2, MESD, NPR2, DIPK2A, ALYREF, RGMB, CEP164, HOXA7, IL13RA1,
TET1, TCERG1, CC2D2A, CASK, TSNAX, ARSB, ZSCAN18, DRC4, DCDC2, ZNF836, PCDHB3, RAB9B, BTC, CYP19A1, MAN2B1, SPMIP7, NCKIPSD, DCAF12L1, SAMHD1, UNC13B, DSCAML1, PARP11, CIP2A
